Organism: Homo sapiens
Source: CM4AI KOLF21J CRISPRi Gene Perturbation Atlas, Harmonizome

Up-regulated genes (251):
TSPO2, H4C15, BEND2, SIX2, IRF5, TRAPPC9, DLX3, ZNF10, FUT3, OR11A1, KRT15, ATP6V0D2, CTDSP1, GSX2, SCML1, CSAG2, CELF2, PRRC1, CCL27, TRIM10, PLGLB2, MAPK3, MRPL1, WFDC6, SPATA31F1,
EIF2AK4, MCEE, VWF, COX4I2, EREG, PTPRH, TBX10, CAPN9, SPRR1B, ANKRD55, SERINC4, GYPA, AMER3, GPR78, CALM1, CSTL1, PER2, LRRC37A3, POLR1A, RASAL3, TCEA1, CFH, MYO18B, CCN5, CABP4,
GARIN1A, ARVCF, SYCP2, RPA4, ITGB7, ACKR2, LIPC, TAS1R1, DYNLRB2, POSTN, GDNF, BRDT, ETV7, TMEM71, C1QL2, SYTL3, RAD21L1, HTR4, NRDE2, SLC6A20, RBP5, RNF39, NHERF4, LOC124909439, PIWIL1,
KCNMB1, OR2J3, NRP1, APOA5, DPPA5, TREX2, M6PR, SEL1L2, CD8B2, KIAA1755, NXPH1, APOL6, RASGRP1, SERPINB3, SNRPN, PIGK, SNRPE, SELPLG, NFIC, ARMH2, BMP3, C9orf57, KCNA5, ACSS1, NOG,
CYP4B1, KNG1, JCHAIN, TCEA3, LGALS4, CSF2RB, MRPS35, RTN4RL1, NPBWR1, INTS2, FAM240B, TAS2R46, DMRTC2, CD8B, DDR1, COMP, SERPINA11, GPD1L, KPNA7, SLC22A14, ARHGEF17, GPR17, TBC1D3L, PRDM12, MS4A7,
RBP4, RHEX, MPIG6B, H2AZ2, RGCC, SLX1B, TSGA13, KCNJ1, MCM2, CD22, H4C11, MSX2, UQCC2, FAM228A, CXCR4, OR9H1, ESCO2, CEACAM20, MOV10L1, KRTAP5-10, TMEM132C, UBE2Q2, NAT1, CSF1R, EFCAB12,
OR13A1, NOP2, SIX6, FGF21, TSR1, PVRIG, PSMB7, UTP20, ITGBL1, OIT3, IVD, CCL25, ACY3, CSF3R, C5orf46, VAV1, MMEL1, UPK3B, GAD1, PNMA6F, ERO1B, PAGE2B, PTCRA, CEP164, HCRTR2,
TNFRSF8, TTC34, SOX18, MLN, SDHB, ALOX15B, TRADD, HNRNPA0, AMIGO3, ZAR1, NEUROD1, MAP3K7CL, DNAJB12, STMN4, GCC1, ABCG4, GJC2, DLL4, EDDM3A, PECAM1, SLC1A7, BSX, MEIG1, SNRPD1, ZFAND4,
CD86, ZNF831, LRRC43, GOLGA6L4, CIMAP1D, RBM19, MESD, AANAT, SERPINB4, OLIG3, DMRT1, ERVFRD-1, RD3, GPR63, IFIT1B, WNT8B, CATSPERZ, YJU2B, SRGN, ALOX5AP, ACKR1, GP1BB, RNF223, ALG10B, OSGIN1,
KLHL33, GOLGA8M, MTLN, EEF1B2, TTBK2, FAM9C, FAM153A, SMARCA5, PROS1, IFNE, MAMLD1, FOXG1, RRH, PTPRC, CCDC83, GJD4, GAPDH, RIIAD1, SERPINB11, ARHGAP36, RBL1, TRPV6, BOLA2, POTEH, RPP21,
UGT1A7

Silenced gene: SLC18B1
